Set: BRD-K56196992_-666_MCF7_6.0_h_10.0_um
Species: Homo sapiens
Database: Harmonizome dataset LINCS L1000 CMAP Signatures of Differentially Expressed Genes for Small Molecules
Set type: small molecule perturbation
Association: gene-small molecule associations by differential expression of gene following small molecule perturbation
Measurement: gene expression by L1000 assay

Increased expression (18):
CLEC7A, CYP4B1, DDIT4, GBP1, IER3, KCNMA1, LDLR, LRRC17, MAFF, MICAL2, NUPR1, OAS1, SCGB1D2, SCGB2A2, SERPINA1, TFAP2A, TNFSF10, VCAN

Decreased expression (10):
- CDK2AP1 (cyclin dependent kinase 2 associated protein 1)
- ENPP2 (ectonucleotide pyrophosphatase/phosphodiesterase 2)
- EPCAM (epithelial cell adhesion molecule)
- GALNT3 (polypeptide N-acetylgalactosaminyltransferase 3)
- RPP38 (ribonuclease P/MRP subunit p38)
- RRS1 (regulator of ribosome synthesis 1)
- SPOCK2 (SPARC (osteonectin), cwcv and kazal like domains proteoglycan 2)
- TACSTD2 (tumor associated calcium signal transducer 2)
- TCN1 (transcobalamin 1)
- TENT5A (terminal nucleotidyltransferase 5A)
